# Celastrol

Organism: Homo sapiens
Source: Enrichr library LINCS L1000 Chem Pert Consensus Sigs
Set type: genes differentially expressed after treatment with a drug or compound
Resource: https://maayanlab.cloud/sigcom-lincs/#/Download

Up-regulated or higher (244):
SERPINA1, BGN, CHORDC1, DNAJB1, DLK1, GULP1, TPPP3, HSPA8, ADM, RGS1, OLFM4, FGL2, ZNF423, HSP90AA1, CCN1, FOSB, CEBPB, C5AR1, CDKN1A, GCLM, MX1, CACYBP, SPON2, FOXF2, LY6E,
PNP, EGR1, GABPB1, FMOD, ABCG2, CITED2, STIP1, CD55, PSMD11, IVNS1ABP, PPP1R15A, DMBT1, SLIT2, HOXC10, NRGN, LIMCH1, JUNB, ARC, NQO2, RHOB, LDB2, UFD1, RGS2, MCOLN1, FRZB,
FHL2, HERPUD1, BTG1, HSPH1, HOXC6, IL33R, ZNF331, TUBA4A, SIX2, ZW10, NXF1, NETO2, NOTCH3, PELI1, PHIP, GATAD2A, MLLT11, HEPH, DACH1, KLF2, MCL1, SOWAHC, DUSP6, EGR3, DDIT4,
AVPI1, C1QA, LEF1, FOSL2, FABP6, CRISPLD2, FOS, REG1B, JMJD6, SLC3A2, GAREM1, SERPINH1, SCGB1D2, FZD2, GADD45B, PAPSS2, SMAGP, TLR4, NR4A2, EPCAM, GEM, WAPL, GLA, IFI44, TCP1,
KCNJ2, TSC22D2, CXCL14, MRPL18, S100A12, WNT5A, SORBS2, DUSP1, UPP1, IL6, PLBD1, U2AF1, FGF13, HSPE1, SPRY2, CRISP3, HPCAL1, SLPI, HSP90AB1, SLCO4A1, SRGN, WNT5B, ARID4B, SCGB2A2, ENG,
DNAJA1, MGAM, IER2, FHOD1, CDC25A, ODC1, S100P, PLK2, DNAJB4, RND3, CXCL8, RGS5, FCGR3B, COL6A2, PERP, PLAAT3, COL9A3, HSPB1, TBX3, SLC7A11, DLC1, PHLDA1, IFRD1, SLC2A3, CKS2,
FOSL1, AKR1B10, AKR1C1, RGS4, EPHA2, AUTS2, HSPD1, NEFM, SQSTM1, XBP1, RBMS1, DEFA5, ENPEP, PCOLCE, MAFB, PDLIM4, DDIT3, NR4A1, PLIN2, SNAI2, PMAIP1, ARHGEF2, HSPA6, PPP1R10, TACC2,
HSPA5, KLF5, NKX3-1, MCM5, EPHX1, HMOX1, NES, PROM1, IER5, CCN2, ZFP36, PDGFRB, PLAUR, STC2, FZD10, PPDPF, SPRY4, P3H2, THBD, MSX1, AKR1C2, SERPINB5, DLX2, SPATS2L, STC1,
COXFA4L2, BAG3, DDX10, FKBP11, SRSF7, GLRX2, CEACAM6, GABRE, HSPA1A, KLF4, ANPEP, COL6A3, RRBP1, AHSA1, AKR1C3, SFN, DKK1, VEGFA, DHRS9, COL1A2, TPBG, PHLDA2, ADGRF5, CHAC1, HBEGF,
OSER1, DUSP2, AQP3, PMP22, TBX2, ATF3, ID1, EIF5, KEAP1, MCM7, CBR3, CXCL1, HSPB8, TAC1, PHGDH, DLX5, DUSP5, CNOT4, SERPING1

Down-regulated or lower (246):
ABAT, ABLIM1, ACADM, ACP6, ACSF2, ACSL3, ADAM28, ADO, AGT, AIDA, AKAP11, ALCAM, ALDH5A1, ANKRD28, ANOS1, AP3S1, APOD, APPBP2, APPL1, AREG, ARHGAP29, ARHGEF3, ARL6IP5, ARPP19, ASAH1,
ASCL1, ATP2B4, ATP6V0E2, BAALC, BECN1, BIRC3, BTBD1, C1RL, C3, CAMLG, CAPZA2, CCL19, CCL20, CCNG1, CD52, CD59, CD9, CDC50A, CDK14, CFB, CHCHD7, CIAO3, CKB, CLASP2, CLDND1,
CLU, COG5, COL11A1, COMMD8, COQ8A, CPE, CPNE3, CSTA, CTNNB1, CTSK, CXCL10, CYFIP1, CYFIP2, DAG1, DCAF6, DCK, DDHD2, DLD, DMAC2L, DMXL1, DNAJC12, DNM3, DPY19L4, DRAM1, DYNLT3,
E2F5, EFEMP1, EFR3A, EIF2S3, ERBB3, ERLIN2, ERMP1, ESD, FABP4, FAM120A, FHL1, FLNB, FNTA, FUCA1, G3BP1, GABARAPL2, GALNT7, GCA, GFAP, GLUD1, GLUD2, GMFB, GNG10, GNPTAB, GOLGA7,
GOLGA8A, GPRC5B, GSDME, HACD2, HACD3, HIGD1A, HMGN4, HNMT, HS3ST1, HSD17B11, HSD17B12, IARS2, IL1RAP, IL32, IL6ST, IMPA1, IMPDH2, IQGAP1, ITGAV, KCTD3, LPP, LRBA, LRIG1, LTB, LYPLA1,
MFNG, MME, MREG, MRPS35, MSMO1, MXRA5, MYBPC1, MYO5C, MYRF, NAT1, NCOA4, NDUFA5, NFKBIA, NIPSNAP2, NNT, NOVA1, NPIPB3, NPY1R, NR3C1, NRIP1, NSL1, OLIG2, OPTN, ORM1, OSBPL8,
PALLD, PAQR6, PBX3, PCMTD2, PCP4, PEG10, PHKB, PIK3R1, PJA2, PLEKHB1, PLEKHF2, PLS1, PMP2, PPP1CB, PPP3CB, PRDX3, PRKAR2B, PRKCA, PSD3, PSME1, PTP4A2, PTPRK, PYROXD1, RAB4A, RALGDS,
RAP2C, RASGRP1, RASSF2, RBM3, RCN2, RELB, REPIN1, RHOA, RPRD1A, S100A14, SCNN1A, SCP2, SCUBE2, SEC23A, SEMA3C, SERPINA3, SERPINA5, SERPINF1, SESN1, SGPL1, SH3BGRL, SLC30A9, SLC39A14, SLC39A6, SOD2,
SORBS1, SORL1, SPON1, SPTBN1, SRI, SRPX, SRSF1, SSR3, ST6GAL1, STX7, SUCLG2, SULF1, SULT1C2, TAPBP, TARDBP, TCF12, TIMM17A, TIPRL, TM2D1, TM7SF3, TMEM168, TMEM43, TMEM9B, TMX1, TMX4,
TNKS, TNS1, TNS3, TPD52, TRAM1, TRIM22, TSPAN6, TXNDC9, TXNIP, UBE2E1, UBE2N, UBL3, UNC119B, UQCR11, UXS1, VPS13C, VWA8, WASF1, ZFAND1, ZMAT3, ZNF22
